Sinusoidal Secs Dendrtic Cdcs GSE118017 1
Mus musculus, Enrichr library RNAseq Automatic GEO Signatures Mouse

Study: GSE118017
Set type: genes differentially expressed between conditions of a GEO RNA-seq study

Up-regulated or higher (250):
Cnot6, Akr7a5, Stxbp1, Cenpk, Gm13239, Gtf2a2, Gm20716, Gvin-ps6, Rab3gap1, Rpl18a, Rpl35, Psg23, Sgip1, Klhdc2, Smarcc1, Slco1a6, Rps17, Pkig, Kansl1l, Fubp3, Rpl13, Rnf220, Psip1, Rpl31-ps8, Mrfap1,
Mapk1, Rcn2, Rtraf, Myb, Hnrnpu, Slc24a5, Gm10288, Rpl7, Zfp367, Gm9385, Ezh2, Cbx1, Rpl22l1, Pdcd5, Tmem263, Pdlim1, Rpl35rt, Iars2, Gm8186, Paip1, Lgals9, Rps13, Pla2g12a, Cog1, Zfp746,
Nfatc3, Acss1, Khsrp, Tex30, Rfk, Rpl17-ps8, Ppp1cc, Slamf7, Kif24, Lef1, Adam10, Top2b, Hnrnpab, Capsl, Chchd10, Wdr31, Ago1, Tnk2, Yae1d1, Rpl24, Gm14586, Trim28, Rpl35a, Msh6, Aff3,
Tulp3, Pgls, Casp6, Msi2, Pdcd4, Huwe1, Atp13a3, Elk4, Tmem245, Rag1, Ttc14, Hdac7, Pheta1, Tcf3, Rpl36a, Tfdp2, Slc38a6, Sdc4, Cfap418, Ndufab1, Mrps26, Rnf187, Kansl2, Blvrb, Rag2,
Gclc, Chst3, Ubqln1, mt-Nd6, Srsf11, Fxn, Noct, Akap12, Rp9, Foxo1, Coq7, Ccne1, Rbis, Ltbp4, Tpr, Rbm15, Rpl36, Rps12l1, Cbx3, Foxn3, Cbr1, Gmcl1, Ppp3cb, Rpl23a, Tmem64,
Vpreb3, Cbfa2t3, AI314180, Dnajc21, Rpa3, Smtnl2, Hnrnpa0, Dynll1, Rpgrip1, Glcci1, Ahctf1, Mns1, Rpl28, Bcl11a, Gm12191, Ypel3, Cpne8, Rps15a, Raly, Rps27rt, Rif1, Polr2m, Tceal9, Rpl17, Hmgn1,
GM28048, Ints8, Ctbp1, Rpl37, Srsf6, Elavl1, Ankle2, Rps29, Smarca5, Alkbh5, Msl2, Eya1, Lgr5, Rps7, Ppp4r2, Srsf4, Rpl27a, Gm8355, Zfp709, Acsl3, Myef2, Ak3, Slc16a1, Rps27, Rps8-ps2,
Bod1l, Hmgn5, Cxxc5, Fmo1, Cisd1, Svbp, Slc30a5, Rpl26, Paxip1, Srsf1, Ythdc1, Ripor1, Tspan13, Rpl22, Tapt1, Rpl39, Caprin2, Gm7206, Rps23, Snrpf, Snrpe, Acvr2a, Rps26, Gm7536, Gm4332,
mt-Nd3, Rps20, Rpl28-ps1, Bach2, Rps24, Uba52rt, Arl5a, Gm14438, Smarca4, Tial1, Ptch1, Fam216a, Cplx2, C1galt1, Sox4, Nol7, Rps28, Fam53b, Ubfd1, Micos10, Cep170b, Kmt2a, Trib2, Setd1a, Hnrnpd,
Ctnnb1, Bcl7a, Nphp1, Nsmce4a, Aven, Atp1b1, Ap1ar, Prpsap1, Ptpn23, Ca1, Dut, Oat, Naa15, Rps3a1, Ppm1b, Trim2, Arf6, Sfpq, Marf1, Ammecr1, Upf3b, Mier1, Snrpg, Bptf, Smarcad1

Down-regulated or lower (250):
Anxa11, Alas1, Mob3a, Csf3r, Il18rap, Slc16a3, Treml6, Lcp2, Clec4d, Mettl9, Prdx5, Gda, Gm10233, Anxa1, Hsd11b1, R3hdm4, Lilrb4b, Ccr1, Ms4a4c, Flna, Pgd, Pfkfb4, Flot2, F10, Ncf1,
Cd9, Pgk1, Ncf4, Id2, Icosl, Slfn1, Crispld2, Cyba, Emb, Itgam, S100a9, Actn1, Clec12a, C1rl, Mmp8, Ifitm6, Mrgpra2b, Cxcr2, Orm1, Chil3, Nfam1, Itgal, Myd88, Tcn2, Rab44,
Adpgk, Ifitm3, Cd300a, Alox5ap, IL1F9, Mxd1, Slc2a3, Slc17a9, Rasgrp4, Mpeg1, Rps6ka1, Ngp, Pxn, G6pdx, Hk3, Slfn2, Tmed3, Arg2, Slfn4, Cnn2, Capg, Cotl1, Tnfrsf1a, Ctsz, GM14548,
Itgb2, Camp, Tgfbi, Sfxn5, Ly6c2, Ahnak, Siglece, Sorl1, Csf2rb, Tarm1, Eno1, Glrx, Gng12, Il1rn, Degs1, Lilra6, Septin9, Pilrb2, Wfdc21, Cd300lb, Tyrobp, Ctsg, Evi2b, Rab27a, Ccl6,
Slpi, Lamtor4, Ly6c1, Ptpre, Mmp25, C5ar1, Clec4a2, Fn1, Arhgdib, Myo1f, Gsr, Alox5, Mctp1, Ctsc, Arpc1b, Slc2a6, Msrb1, Grina, Lgals3, Lcn2, Lcp1, App, Lims1, Gca, Sirpa,
S100a8, Retnlg, Gcnt2, Sema4a, Vsir, Anxa3, Clec5a, Ncam1, Padi4, Dhrs7, Ms4a6d, Pnkp, Ckap4, Pilra, Pstpip1, Ly6g, Pi16, Pirb, Evi2a, Prss57, Rab3d, Gapt, Pira2, Dstn, Nkg7,
Gm4735, Adgrg3, Ltb4r1, Plek, Tmbim6, Hacd4, Ctsh, C3, Lrg1, Rab32, Nadk, Hpcal1, Plod3, Wfdc17, Igsf6, Pglyrp1, Itgb2l, Fcgr3, Lta4h, Fes, Gm5537, Cd33, Fgr, Arrb2, Gpsm3,
Mmp9, Pilrb1, A530064D06RIK, Ly6a2, Prom1, Ltf, Plp2, Mcemp1, S100a11, Serpinb1a, Ppm1h, Acot7, Mapk13, Hdc, Fcer1g, Adam8, Slc11a1, Paqr7, Cfp, Rin3, Cd300lf, Cebpe, Lyz2, Ptafr, Fpr2,
Trem3, Inpp4a, Csf1r, Nhsl2, Mtus1, Cd177, Plbd1, Pygl, Gys1, Tspo, Cybb, Fpr1, Lbp, Bin2, Ugt1a7c, S100a6, Cd63, Agpat2, Ifitm1, Pram1, Glipr2, Milr1, Ceacam10, Ralb, Soat1,
Gpi1, G0s2, Rflnb, Gyg1, Ebi3, Lilrb4a, Il1b, Hp, Plaur, Anxa5, Dgat1, Csf2ra, Aldh3b1, Pkm, Card19, Prr13, Anxa2, Tmem154, Sgms2, Chi3l1, Fcnb, Arpc2, Fxyd5, Xdh, Sell
